Organism: Homo sapiens
Source: Harmonizome dataset CMAP Signatures of Differentially Expressed Genes for Small Molecules
Set type: small molecule perturbation
Association: gene-small molecule associations by differential expression of gene following small molecule perturbation
Measurement: gene expression by microarray

Increased expression (99):
- SIGLEC6 (sialic acid binding Ig like lectin 6)
- MAPRE3 (microtubule associated protein RP/EB family member 3)
- HFE (homeostatic iron regulator)
- CHST10 (carbohydrate sulfotransferase 10)
- SLC48A1 (solute carrier family 48 member 1)
- MYL4 (myosin light chain 4)
- RGS12 (regulator of G protein signaling 12)
- AQP3 (aquaporin 3 (Gill blood group))
- NFE2L3 (NFE2 like bZIP transcription factor 3)
- UBE2J1 (ubiquitin conjugating enzyme E2 J1)
- GNAT2 (G protein subunit alpha transducin 2)
- CORT (cortistatin)
- YIF1B (Yip1 interacting factor homolog B, membrane trafficking protein)
- WDTC1 (WD and tetratricopeptide repeats 1)
- C22orf46P (chromosome 22 open reading frame 46, pseudogene)
- DNAJC4 (DnaJ heat shock protein family (Hsp40) member C4)
- NIPAL2 (NIPA like domain containing 2)
- PTPN2 (protein tyrosine phosphatase non-receptor type 2)
- OPRPN (opiorphin prepropeptide)
- EFNA3 (ephrin A3)
- ASPHD1 (aspartate beta-hydroxylase domain containing 1)
- TGFB1 (transforming growth factor beta 1)
- KAZALD1 (Kazal type serine peptidase inhibitor domain 1)
- HSPA1L (heat shock protein family A (Hsp70) member 1 like)
- GPR21 (G protein-coupled receptor 21)
- NUP50 (nucleoporin 50)
- HUS1 (HUS1 checkpoint clamp component)
- KCND3 (potassium voltage-gated channel subfamily D member 3)
- TRDMT1 (tRNA aspartic acid methyltransferase 1)
- SLC25A37 (solute carrier family 25 member 37)
- ELOVL5 (ELOVL fatty acid elongase 5)
- FLNC (filamin C)
- SYBU (syntabulin)
- IGFBP5 (insulin like growth factor binding protein 5)
- ATP10B (ATPase phospholipid transporting 10B (putative))
- EFNB3 (ephrin B3)
- NNAT (neuronatin)
- CPD (carboxypeptidase D)
- MARK4 (microtubule affinity regulating kinase 4)
- PPP1R37 (protein phosphatase 1 regulatory subunit 37)
- PTCRA (pre T cell antigen receptor alpha)
- DDX6 (DEAD-box helicase 6)
- KCNH2 (potassium voltage-gated channel subfamily H member 2)
- IL1R2 (interleukin 1 receptor type 2)
- ATP9B (ATPase phospholipid transporting 9B)
- ARL4C (ARF like GTPase 4C)
- PSG9 (pregnancy specific beta-1-glycoprotein 9)
- SCN1B (sodium voltage-gated channel beta subunit 1)
- RTN2 (reticulon 2)
- PTBP3 (polypyrimidine tract binding protein 3)
- MBNL3 (muscleblind like splicing regulator 3)
- C21orf91 (chromosome 21 open reading frame 91)
- CCDC186 (coiled-coil domain containing 186)
- RNASE2 (ribonuclease A family member 2)
- XDH (xanthine dehydrogenase)
- IDI2-AS1 (IDI2 antisense RNA 1)
- ZNF93 (zinc finger protein 93)
- IPO8 (importin 8)
- PRODH (proline dehydrogenase 1)
- HRH4 (histamine receptor H4)
- HERC6 (HECT and RLD domain containing E3 ubiquitin protein ligase family member 6)
- PRB3 (proline rich protein BstNI subfamily 3)
- PPP2R3A (protein phosphatase 2 regulatory subunit B''alpha)
- NEB (nebulin)
- CLDN6 (claudin 6)
- TOP3B (DNA topoisomerase III beta)
- RAB3A (RAB3A, member RAS oncogene family)
- ZFAND5 (zinc finger AN1-type containing 5)
- FZD7 (frizzled class receptor 7)
- IL11 (interleukin 11)
- HOXC4 (homeobox C4)
- GRM1 (glutamate metabotropic receptor 1)
- PDE6B (phosphodiesterase 6B)
- MED25 (mediator complex subunit 25)
- LIG4 (DNA ligase 4)
- PER3 (period circadian regulator 3)
- FAABTP (fatty acid amide binding transmembrane protein)
- PLK4 (polo like kinase 4)
- IFT70A (intraflagellar transport 70A)
- YY2 (YY2 transcription factor)
- HAPLN1 (hyaluronan and proteoglycan link protein 1)
- IL2 (interleukin 2)
- AP5Z1 (adaptor related protein complex 5 subunit zeta 1)
- NCR2 (natural cytotoxicity triggering receptor 2)
- HEG1 (heart development protein with EGF like domains 1)
- CLCA1 (chloride channel accessory 1)
- LONRF3 (LON peptidase N-terminal domain and ring finger 3)
- JAKMIP2 (janus kinase and microtubule interacting protein 2)
- SYNE3 (spectrin repeat containing nuclear envelope family member 3)
- SNCG (synuclein gamma)
- ACTA1 (actin alpha 1, skeletal muscle)
- CASP8 (caspase 8)
- B3GALT4 (beta-1,3-galactosyltransferase 4)
- KITLG (KIT ligand)
- C1orf35 (chromosome 1 open reading frame 35)
- GFOD3P (Gfo/Idh/MocA-like oxidoreductase domain containing 3, pseudogene)
- H4C4 (H4 clustered histone 4)
- VAMP5 (vesicle associated membrane protein 5)
- WHRN (whirlin)

Decreased expression (99):
- WASF2 (WASP family member 2)
- SCUBE2 (signal peptide, CUB domain and EGF like domain containing 2)
- NDE1 (nudE neurodevelopment protein 1)
- MANBA (mannosidase beta)
- CRYBG3 (crystallin beta-gamma domain containing 3)
- GLS2 (glutaminase 2)
- MYO9A (myosin IXA)
- DENND4A (DENN domain containing 4A)
- TRIM5 (tripartite motif containing 5)
- ZNF211 (zinc finger protein 211)
- CBR4 (carbonyl reductase 4)
- KAT2A (lysine acetyltransferase 2A)
- ANXA2P3 (annexin A2 pseudogene 3)
- APPL1 (adaptor protein, phosphotyrosine interacting with PH domain and leucine zipper 1)
- NUBPL (NUBP iron-sulfur cluster assembly factor, mitochondrial)
- PLD3 (phospholipase D family member 3)
- FKBP14 (FKBP prolyl isomerase 14)
- MFSD12 (major facilitator superfamily domain containing 12)
- SLC22A5 (solute carrier family 22 member 5)
- PLEKHA6 (pleckstrin homology domain containing A6)
- DYRK3 (dual specificity tyrosine phosphorylation regulated kinase 3)
- ARHGAP10 (Rho GTPase activating protein 10)
- OPA3 (outer mitochondrial membrane lipid metabolism regulator OPA3)
- SLC25A28 (solute carrier family 25 member 28)
- DSCAM (DS cell adhesion molecule)
- RNF170 (ring finger protein 170)
- CHMP6 (charged multivesicular body protein 6)
- ARHGEF5 (Rho guanine nucleotide exchange factor 5)
- SLC9A1 (solute carrier family 9 member A1)
- ARHGEF6 (Rac/Cdc42 guanine nucleotide exchange factor 6)
- CUEDC1 (CUE domain containing 1)
- H2BC17 (H2B clustered histone 17)
- SCHIP1 (schwannomin interacting protein 1)
- PARP16 (poly(ADP-ribose) polymerase family member 16)
- SLC35C1 (solute carrier family 35 member C1)
- MYO1E (myosin IE)
- LY6D (lymphocyte antigen 6 family member D)
- SHPK (sedoheptulokinase)
- ACAD10 (acyl-CoA dehydrogenase family member 10)
- LMCD1 (LIM and cysteine rich domains 1)
- ZNF219 (zinc finger protein 219)
- LHX6 (LIM homeobox 6)
- PYCR3 (pyrroline-5-carboxylate reductase 3)
- LRRC37A2 (leucine rich repeat containing 37 member A2)
- ATAD2B (ATPase family AAA domain containing 2B)
- SETD1B (SET domain containing 1B, histone lysine methyltransferase)
- CNNM4 (cyclin and CBS domain divalent metal cation transport mediator 4)
- TMEM254 (transmembrane protein 254)
- FAAP24 (FA core complex associated protein 24)
- STARD5 (StAR related lipid transfer domain containing 5)
- IFNA14 (interferon alpha 14)
- TRAPPC14 (trafficking protein particle complex subunit 14)
- SOX3 (SRY-box transcription factor 3)
- DCUN1D2 (defective in cullin neddylation 1 domain containing 2)
- BAHD1 (bromo adjacent homology domain containing 1)
- LCP1 (lymphocyte cytosolic protein 1)
- FBXW7 (F-box and WD repeat domain containing 7)
- SUSD4 (sushi domain containing 4)
- RPL23AP32 (ribosomal protein L23a pseudogene 32)
- HOXC11 (homeobox C11)
- PROCR (protein C receptor)
- STAG3L1 (STAG3 cohesin complex component like 1 (pseudogene))
- STBD1 (starch binding domain 1)
- CCDC9 (coiled-coil domain containing 9)
- ZBTB25 (zinc finger and BTB domain containing 25)
- TUT1 (terminal uridylyl transferase 1, U6 snRNA-specific)
- JUNB (JunB proto-oncogene, AP-1 transcription factor subunit)
- DUSP2 (dual specificity phosphatase 2)
- XRCC3 (X-ray repair cross complementing 3)
- NR2F1 (nuclear receptor subfamily 2 group F member 1)
- KPNA4 (karyopherin subunit alpha 4)
- STX5 (syntaxin 5)
- AXIN1 (axin 1)
- SPINK4 (serine peptidase inhibitor Kazal type 4)
- PPP4R3B (protein phosphatase 4 regulatory subunit 3B)
- SEZ6L2 (seizure related 6 homolog like 2)
- ATP7B (ATPase copper transporting beta)
- AGO3 (argonaute RISC catalytic component 3)
- IREB2 (iron responsive element binding protein 2)
- S100A4 (S100 calcium binding protein A4)
- GUCY1B2 (guanylate cyclase 1 soluble subunit beta 2 (pseudogene))
- SCAI (suppressor of cancer cell invasion)
- DYNC2I1 (dynein 2 intermediate chain 1)
- IL17RA (interleukin 17 receptor A)
- ZDHHC18 (zDHHC palmitoyltransferase 18)
- FPGT (fucose-1-phosphate guanylyltransferase)
- EXD3 (exonuclease 3'-5' domain containing 3)
- APBB3 (amyloid beta precursor protein binding family B member 3)
- GOLGA8B (golgin A8 family member B)
- GPATCH3 (G-patch domain containing 3)
- LNPEP (leucyl and cystinyl aminopeptidase)
- ZNF778 (zinc finger protein 778)
- TMC5 (transmembrane channel like 5)
- ERMAP (erythroblast membrane associated protein (Scianna blood group))
- C10orf88 (chromosome 10 open reading frame 88)
- SLC25A23 (solute carrier family 25 member 23)
- SH2D4A (SH2 domain containing 4A)
- TMEM53 (transmembrane protein 53)
- PHLPP1 (PH domain and leucine rich repeat protein phosphatase 1)

Set: cefmetazole-7222
